# CPC014 HT29 6H-stk397047-10.0

Organism: Homo sapiens
Source: Enrichr library LINCS L1000 Chem Pert
Set type: genes differentially expressed after treatment with a drug or compound
Resource: https://clue.io/

Up-regulated or higher (64):
FAIM, PPIL2, PRPF18, CCDC59, ALG12, CD44, TAF4, CLEC16A, PRCP, FOXC2, AAK1, UTP14A, HUS1, ERG, CASC3, DSG2, BSPRY, JPT2, ATP6V0E1, HLTF, HAVCR1, AASS, HOMER2, PMM2, UBQLN2,
OR10H2, HSP90B1, BRD3OS, CCL17, EPOR, NREP, PLCE1, DICER1, IGF2R, AK2, AMDHD2, BTN2A2, TAFAZZIN, HNF4G, AQP1, ATP11A, C11orf71, CEP76, GPR107, ARHGAP19, ARIH1, DDIT4, APOE, SLC14A2, LAP3,
SIRT3, ATP6V0A1, CDC40, ARL6IP1, NPTN, CCR9, ADH5, CYP51A1, APBA1, FAM149B1, NOTCH1, SH3BP5, ZNF586, CEP97

Down-regulated or lower (25):
- PUM2 (pumilio RNA binding family member 2)
- ZNF862 (zinc finger protein 862)
- CAPRIN1 (cell cycle associated protein 1)
- TMCO1 (transmembrane and coiled-coil domains 1)
- CIB2 (calcium and integrin binding family member 2)
- CREBBP (CREB binding lysine acetyltransferase)
- SMNDC1 (survival motor neuron domain containing 1)
- EVL (Enah/Vasp-like)
- CLEC7A (C-type lectin domain containing 7A)
- ADCY9 (adenylate cyclase 9)
- GAA (alpha glucosidase)
- ZNF83 (zinc finger protein 83)
- NRSN2 (neurensin 2)
- EGFR (epidermal growth factor receptor)
- ZNHIT2 (zinc finger HIT-type containing 2)
- DCPS (decapping enzyme, scavenger)
- B4GALT7 (beta-1,4-galactosyltransferase 7)
- ZNF821 (zinc finger protein 821)
- ASGR2 (asialoglycoprotein receptor 2)
- HBB (hemoglobin subunit beta)
- DCP1A (decapping mRNA 1A)
- COL8A1 (collagen type VIII alpha 1 chain)
- RAB27A (RAB27A, member RAS oncogene family)
- BRCA2 (BRCA2 DNA repair associated)
- DDX10 (DEAD-box helicase 10)
